# CPC006 THP1 6H-hki-272-10.0

Organism: Homo sapiens
Source: Enrichr library LINCS L1000 Chem Pert
Set type: genes differentially expressed after treatment with a drug or compound
Resource: https://clue.io/

Up-regulated or higher (103):
B4GALNT1, ARSD, ENPP1, EDA, COPZ2, ANGPT2, ANXA2P2, DDB2, APOE, ARFGAP1, CLPX, CFH, ADSL, CCZ1, FAM182B, TGM3, CD33, TNK2, ANXA2P1, FAM120A, MTMR7, NR4A3, HDGFL3, ATP6V0A1, DSG2,
FKBP1A, CBLL1, CDHR1, MRPS12, CAPRIN1, DPT, C2CD5, GLP2R, ITGA4, GTF2H3, NOTCH1, RBM6, ADCY2, ERG, ATP1B1, ZWINT, AIRIM, BET1, ATF4, SLC27A3, HTR5A, ERLIN1, KIF1C, CPSF7, EGFR,
NUSAP1, CCNC, HOMER2, ELK4, ARHGAP12, HRH3, GYS1, PKP3, ITGA8, ACOX1, MEIS3P1, KLHL26, CLDN18, CD207, DCTD, RELB, TAFAZZIN, CYP51A1, NCR3, NBR1, GP9, DKK3, BTBD2, HAUS5, ANKRA2,
ANXA11, EPOR, CILP, FOXC2, FBXL6, CA14, PTK2B, ASCL1, EIF4G3, ATF1, PDE3B, MAGEB2, MAP2K2, CDC14B, ADH5, CCT8L2, CDH3, ANKRD26, FSD1, TRIM13, CLEC16A, HNRNPH3, ASRGL1, MT1G, NOSIP,
ZSWIM1, BTD, TXNRD1

Down-regulated or lower (61):
VIPAS39, BBS4, DNTTIP2, API5, EML3, CDK7, GRAMD4, COBLL1, TRMT13, ZSCAN16, AAK1, FHL1, NR2E3, EP300, PPIC, ABCF1, RXYLT1, ZNF93, NR4A2, GABRE, ABHD2, GAR1, TNIP1, PTPRK, DPP6,
DPF2, CAMK2A, HFE, CD86, CREB3L1, KDR, SHLD2, MRPL19, CCNF, ATF7IP, NIPSNAP1, LPGAT1, SMNDC1, GZMM, ZSCAN12, BMAL1, AZI2, ZNF10, CCPG1, ATG9A, ZNF84, NRAS, PVR, ZYX, NPM1,
NFKBIE, TIMM9, BLTP2, CALM1, DKC1, KRT8P12, HCG4B, URI1, CENPC, INHBE, EXTL3
